Screen: Cell-essential genes in PEO4
Species: Homo sapiens
Database: BioGRID ORCS
Description: Genes with a Scaled Bayesian Factor (BF) greater than 0 were identified as fitness genes (hits) for this cell line in this CRISPR screen. The modified BAGEL analysis computed gene-level BFs by the sgRNAs by averaging them instead of summing them. A 5% FDR threshold was used.
Cells: PEO4 (Ovarian Cancer Cell Line)
Setup: Timecourse, 14 Days
Phenotype: cell proliferation
Library: Human CRISPR Library v.1.1 (CRISPRn, knockout, Cas9)
Format: Pool, negative selection
Genes scored: 17995
Analysis: BAGEL
Hit criterion: Score.1 (Bayes Factor) > 0.0
Study: Behan FM (2019), PMID 30971826

Hits (1218):
PSMD13, PSMD11, PSMC4, PSMC3, PSMC2, PSMB6, PSMB4, PSMB3, PSMA6, PSMA3, PSMA2, PRPF4, PRPF38A, PRPF31, PRPF19, PPWD1, PPIL2, PPIL1, POLR3A, POLR2F, POLR2C, POLR2B, POLR2A, PLK1, PLGLB2,
PHF5A, PCNA, PAFAH1B1, NUTF2, NUP93, NSL1, NPIPA5, SNU13, NAPA, MCM3AP, MAT2A, MAD2L1, LSM7, LSM5, LSM3, LSM2, LRR1, KIF23, KIF11, HNRNPK, HMGCS1, H2BC7, H2BC3, GINS1, FAM86B1,
ESPL1, EIF3D, EIF3B, EIF1AX, DTL, CSE1L, CRNKL1, COPB2, COPB1, CKAP5, CDT1, CDK1, CDC27, CDC16, BCL2L2-PABPN1, BANF1, AURKB, ATP2A2, ABCE1, YRDC, XAB2, WEE1, VCP, USP39, UBL5,
UBE2I, TUBB, THOC2, TCP1, TBC1D3F, SRSF3, SRSF2, SNRPG, SNRPF, SNRPE, SNRPD3, SNRPD1, SNRPA1, SNRNP200, SMU1, SF3B5, SF3B3, SF3B6, SF3A3, SF1, SARS1, RTF2, RRM1, RPS4X, RPS3,
RPS29, RPS28, RPS23, RPS20, RPS19, RPS18, RPS15, RPS14, RPL5, RPL37A, RPL34, RPL30, RPL3, RPL27A, RPL23A, RPL23, RPL21, RPL18A, RPL15, RPL13, RPA3, RPA1, RGPD6, RAN, DDX56,
CDC45, RPS7, SEC61A1, SDE2, RANGAP1, SRP54, DARS1, IGBP1, EEF2, POLD1, RBMX, RPA2, KIF18A, POLR2D, CIAO3, AQR, RPL11, PKMYT1, NUP133, LTO1, WDR33, IARS1, TOP2A, EFTUD2, RUVBL2,
POLR2G, KANSL3, MFAP1, RPS8, PHB1, PRAMEF6, RPL31, SRSF7, HINFP, CCNA2, RPL36, PSMD6, U2AF1, ECD, RPL6, CCT8, ORC6, SPC25, PSMA7, RPS15A, RPS11, USPL1, WDR70, H2AC14, RPL19,
RPS27A, HAUS1, PHB2, TRA2B, CARS1, PLK4, CDC23, SUPT6H, ANAPC2, NSF, SMG6, FAU, CHMP2A, CLP1, RAD17, UBA52, KAT8, FBXO5, PMPCB, SMC6, U2AF2, RPL10A, BCL2L1, RPS21, PSMA1,
TUBGCP3, RPL7A, NCBP1, SNRPB, PMF1, NUP155, CCT3, AARS1, HSPA9, PPIL4, EEF1A1, SMC5, ANAPC10, TICRR, SPC24, ZMAT2, YKT6, NDUFC2-KCTD14, RPL17, RBM39, RPL8, EXOSC9, BRF2, ZBTB35, HAUS4,
TUBGCP6, SEC13, INCENP, PSMC1, TINF2, SNAPC4, PSMC5, CDC7, BIRC5, TUBGCP2, EIF3F, RPL32, LCE1E, CHEK1, RPL7L1, PHAX, VPS28, XRCC6, CTR9, NCBP2, INTS11, PRELID1, CCT6A, KIN, SNRNP27,
UFD1, ANAPC1, PRELID3B, RACGAP1, PSMB5, SF3B4, RBX1, SRSF1, ANKLE2, ALG1L1P, NUP88, POLR3B, ZNHIT2, SNAPC3, PUF60, MCM7, EIF3A, EIF2B2, SART3, HCFC1, RPL12, NOP58, COPZ1, STX5, PRIM1,
TFIP11, PSMD3, PNN, RPS12, PLRG1, MIS12, EPRS1, SLC7A6OS, AKIRIN2, LSM4, ERH, GTF2B, SLU7, PSMD2, RACK1, TPX2, DDX3X, TUBGCP4, POLR1F, RRN3, TARS1, SPDL1, PABPN1, POLR2E, CCND1,
DHDDS, RHEB, TONSL, POLR3F, IK, NOP56, NSMCE4A, SYF2, SMNDC1, SUPT16H, TOPBP1, DNAJC9, RPLP1, RPS6, PSMC6, CACTIN, INTS9, TRMT112, SNRNP40, PSMB1, NXF1, GARS1, RBM25, THOC3, NAA15,
ELL, DDB1, NAA38, USP17L5, MEPCE, KANSL2, LUC7L3, RPLP0, COPS2, PRC1, CDK11A, DDX5, BCAS2, ZNF207, SMC4, COPS6, CTDP1, PRPF8, TANGO6, ARGLU1, RPS16, NEDD1, PSMB2, NKAP, ISCU,
RPS5, CDC20, TNPO3, TSR2, EXOSC6, SNAP23, CDC26, BRD2, SUPT5H, KARS1, CIAPIN1, ARCN1, LCE2A, ACTR2, EIF4E, NUP214, HTATSF1, HAUS7, POLR2H, MCM2, BUD23, NRDE2, SENP6, MED11, DONSON,
CCNK, AHCTF1, EIF4A3, YJU2B, RHOQ, DHX8, HAUS5, PSMD4, HNRNPL, COPS5, CCDC12, CWC22, DYNC1I2, ZNF705D, PELO, CCT5, POLR3E, ALG11, CENPW, RNF113A, MED6, POMP, NUS1, UPF1, NUP98,
PMF1-BGLAP, SNW1, KRTAP5-10, RPAIN, PSMB7, TUT1, BUD31, POTEG, DHX16, COPA, RRM2, PSMA5, QARS1, MZT1, SNRPD2, RPL18, EIF3I, RPL14, PSMD12, RBBP6, EIF2B4, PSMD1, PSMD7, PSMD14, PRPF40A,
NARS1, KCMF1, NAA50, EXOSC3, GGTLC2, POLR2I, KPNB1, WTAP, CDC5L, DHX38, UBE2C, CDC73, RBM22, RPS9, NUDT21, TXNL4A, SF3A2, SF3A1, YJU2, EIF2S3, NUP62, DHX37, UBR4, GINS2, ACTR10,
VARS1, MED27, CDK12, MED20, GSPT1, CDC6, RPS24, TPR, ZNF830, RPL26, SON, SEC16A, SEC61G, SRRM1, SF3B2, POLR2L, PRPF38B, DSN1, NUF2, H2BC9, ATP6V1A, NUP160, H2AC17, HAUS3, SKA3,
RAD21, ICE1, SKA1, ISY1, SPRTN, GINS3, MED14, CTCF, SGO1, WDR43, SNRNP70, BRF1, RPL4, ORC1, NRF1, ESS2, CFLAR, DDX47, GBF1, NSA2, COPG1, U2SURP, NSMCE3, PCBP1, RPSA,
POLA2, YBX1, GOLGA6A, TUBGCP5, RPS13, RPL13A, POLE2, H2BC4, NOP9, RUVBL1, EIF2B5, CMPK1, CDC42, GINS4, INTS7, CCT7, DHX15, RPL7, NUP58, GTPBP4, SKP1, ESR1, TERF1, LCE1A, BUB3,
ZC3H13, PGAM4, FAM32A, TXN, IMP3, CDC40, SETD1A, SMC3, SAP18, ISY1-RAB43, MCM5, GMNN, CENPE, ACTR1A, BORA, ANAPC4, ACTG1, LARS1, UBB, EIF4G2, SCFD1, CNOT1, TRIM49D1, POLA1, SFPQ,
YAE1, ELOC, MED4, OGT, RPL22, POLR1B, HMGCR, NFS1, ATP6V1H, CHAF1A, SPOUT1, RBM17, COPS4, SEM1, GPKOW, NUP107, KRTAP4-11, UPF2, SMC1A, MCRS1, PRPF18, EIF2B3, NDC80, UTP6, MT1E,
NUP54, OGDH, RPL35, ERVW-1, CPSF6, IPO11, DYNLRB1, SMG7, RPS2, H2BC15, LCE1F, TIMELESS, SSU72, PSMA4, KANSL1, RAD1, RBM14, SUGP1, HAUS6, GAK, EXOSC7, ANAPC5, PAF1, RGPD2, UBAP1,
DNAJC17, TUBA1C, VDAC1, PPP1R7, KRTAP9-4, ALDOA, HNRNPC, SNAPC1, EIF2S2, ZNF335, DHX35, RPL27, DYNC1H1, CHERP, VIRMA, PCID2, MAK16, RBM8A, RFC4, BANP, EAPP, KRTAP5-6, EIF5, COPE, LCE2B,
NSRP1, YARS1, DDX10, RNF4, MED9, INTS2, RBM42, SRP19, DHX9, PPP2R1A, PPP1R8, PWP2, POLR1C, VPS25, PRPF3, KNL1, ARID2, PTPN11, MASTL, TUBG1, CCT2, YAP1, SDAD1, UTP11, NIFK,
RRP9, EXOSC2, MAGOH, HEATR1, RPL35A, CRCP, SRBD1, DNM2, PMPCA, SRCAP, SIN3A, PGD, PAXBP1, INO80, MDN1, HARS1, RNPS1, RAD51, CSTF3, ALG2, TSG101, ZNG1C, NUP205, TAF1, SLC4A7,
NOL7, HAUS2, NCAPD2, LTV1, INTS4, MED17, BYSL, EIF2S1, FARSB, ILF2, MMS22L, GNL3L, ANLN, ZNG1A, EGR2, CDCA8, DDX41, ZCCHC9, ETF1, LSM6, DDX6, SNAPC2, NIPBL, CCDC174, SMG5,
FUBP1, CLSPN, RPL36A, BRIX1, SOS1, CSNK2B, RPLP2, DDX42, SLF2, RAE1, DUXA, TXNL4B, PRPF6, STXBP3, DDX18, RANBP2, HSPE1, PDCD7, CCNB1, SRSF11, MCM10, CENPT, RPS25, ECT2, STIL,
AK6, CENPC, NXT1, SMC2, NDUFB10, GTF2E2, AURKA, CDC123, WBP11, TRIM48, ZC3H18, NAA10, DDX21, HBS1L, POLE, DENR, DNTTIP2, BUB1B, RAMAC, MBD3L3, EIF3C, EEF1B2, KRTAP5-11, DDX46, MTBP,
SMARCB1, UBE2D3, ADAM21, ATP6V1E1, CHAF1B, SDHC, AAMP, ABT1, HYPK, TRAIP, RFC5, RTF1, KIF4A, RSL24D1, CD52, EIF5A, WDR75, GABPA, MCM4, RFC2, SKA2, RABL2A, MTREX, MED21, RPS10,
HUS1, NACA, BUB1, UBTF, FCF1, YTHDC1, SFSWAP, CCT4, TRAPPC8, NOL8, CCAR1, PTPN23, BMS1, GMPPB, PPAN, RBM19, MED28, BIRC2, DDX23, MED22, PDAP1, SUGT1, VCY, MYC, PES1,
EDC4, CENPN, H2AJ, MPHOSPH10, HAUS8, RBMX2, RBMXL1, BCLAF1, PPIE, LMNB1, RNPC3, OPA1, RBM48, BTF3, H2BC11, DCTN5, RNGTT, MED31, MRPL34, GLE1, POLR3C, WDR36, COX7B, LIN9, POLD3,
CFAP298, POTEM, PNMA6A, BMPR1A, LAMTOR3, NFYC, TUBA1B, DCTN4, ENY2, LAMTOR2, CDK9, RBBP8, COXFA4, HMGA1, HSPA5, EIF4G1, RAP1B, PPP1R15B, NDUFB3, CNOT9, FBL, CTAG1B, SAP30BP, NOTCH2NLA, H2BC13,
ZNF407, USP10, SOD2, GPATCH1, SS18L2, DCP2, ABCB7, PREB, DHX36, LUC7L2, GNL2, EXOSC4, NLE1, DHFR2, PSMG1, KRTAP5-1, MRPS21, NOP14, ANAPC11, PPP1R2, DIMT1, DAD1, NUDT4, GGTLC1, ANXA8L1,
EIF1, RPL26L1, GPN1, KRTAP5-3, EIF3H, NDOR1, RPL37, HSP90B1, ACTL6A, RPL38, COX7C, WBP1, EXOSC8, LCE2C, WDR3, KRTAP4-2, PRP4K, NCAPG, PSMD8, SRP9, DDX51, MRGPRX3, DEXI, XRCC5, COPS8,
INO80B, MARS1, HNRNPH1, NSMCE2, RNF20, SART1, SBNO1, VDAC2, YY1, BRPF1, WDR46, TIPIN, EXOSC5, URB1, PAM16, UTP4, BACC1, E4F1, CRCT1, HEXIM1, GRB2, FAR2, FMC1-LUC7L2, KRTAP21-1, METTL14,
LCE2D, ZNF492, CDCA5, NHP2, KRTAP10-4, NUFIP1, POLR2K, FBXW11, DDX24, MIA2, INTS8, SLC9B1, EBNA1BP2, ATP5MF, UTP25, TRIM49, INTS3, DR1, NEDD8, NUP85, URB2, H2BC17, TTK, NSMCE1, SYT15,
KIF20A, ZBTB17, TRAPPC3, DCTN6, RAD9A, ADAMTS3, USP17L10, GTF2F1, ANKRD36, MCM6, HIKESHI, VPS4B, FAM86C1P, FAM156A, 729574, LONP1, EIF3E, FDX2, RALBP1, DBF4, SRSF6, UBE2NL, UBA2, MRPS5, ARPC2,
SKP2, PARP6, PPP1CA, SSX2, GYPE, GOT2, TBL3, RAB1B, RRP7A, GTF2F2, NFE2L3, PCF11, RCL1, ESF1, KRTAP12-4, LIMS3, AKR1B15, TTC27, TMEM183A, NCAPH, PRRC2A, RFC1, FARSA, TRIM61, ACTR6,
NOL10, BDP1, KRTAP4-7, POLR1A, TARDBP, WDR5, LARP1B, PSMG4, HNRNPA1, CWC25, SSRP1, SMARCA5, LENG8, H3-3B, ATAD2, RPL28, COX19, LGI1, MIS18BP1, NOL6, BUD13, YWHAZ, NIP7, FTSJ3, UBE2S,
ADAR, NDUFS5, ATP5MG, RASA4B, BET1, NMD3, IFITM3, RIOK2, DAP3, THAP5, TRIM64B, ATP6V1G1, UTP20, DRD5, JMJD6, KRTAP5-8, GTF2E1, ATP6V0D1, UBC, TBCC, RRP15, SSX4, ORC3, NFYA, HIGD1A,
CD3D, WNT6, TAS2R10, WDHD1, RASA4, FKBP1A, NUP153, EIF5AL1, ARPC3, CWF19L2, TIPARP, CENATAC, ATP6V1D, GPS1, SNAPIN, LIN54, AVPR1A, H2BC8, CSH2, RRAGA, CAB39, RIOK1, FAM91A1, DNAJA3, EIF4B,
PDCD5, DNAJB11, INTS12, TOP3A, NDE1, IDI1, ATP5PO, COG3, TOMM40, EEF2KMT, MTERF3, RFPL4A, DEFB4A, BRMS1, LCE5A, SPCS3, SUDS3, NDUFB9, MRPS28, KDM5B, SPRR2G, C5orf15, MTOR, KPNA4, UQCR10,
ETFRF1, DPF2, SLC25A5, MRPL41, RRP1, USP1, INTS10, RPAP2, NUMA1, H2AZ1, MAX, POLD2, KRT8, TSR1, ARHGAP29, PYROXD1, CENPI, ZPR1, GOSR2, DNAJC8, OLA1, RSPH10B, SYMPK, GPX4, RWDD4,
UBE2V1, SRP72, EPM2AIP1, WAC, TAX1BP3, DCTN2, POLR3D, SNIP1, DTYMK, SMARCE1, LIN52, THOC5, POP5, SAE1, IPO7, CLEC18C, MAGED4, MED30, TACC3, FFAR4, PRDX2, CENPM, KLF5, ATP1A1, EIF3G,
CD300C, POTEJ, XPO1, UBE2N, PLG, ARL2, PFN1, ZNF212, FBXL6, RBM34, FAM168A, MSTO1, UTP15, ELOB, ZMAT5, RNF19A, SASS6, ZNF320, POTEI, DBR1, HMCN1, TMEM50B, EFR3A, GZF1, RPF2,
FAM149B1, MKLN1, IFT81, HNRNPA3, TCERG1, SVBP, WFDC2, NOP10, SCARF1, AMY1B, RFC3, SRRT, SMG1, DPH3, GNL3, EIF1AY, TM2D2, ITGAV, LAS1L, MRGBP, FAM25A, VCL, PRKRA, GSK3B, AMY2A,
ACO1, MED7, DNAJB6, SSX5, WDR83, DTWD1, EPCAM, DND1, WARS1, MRPL36, BAZ1B, IMP4, WDR12, FAM133B, RANBP9, PABPC1, PWP1, NUCLEOLIN
